Organism: Homo sapiens
Source: Harmonizome dataset LINCS L1000 CMAP CRISPR Knockout Consensus Signatures
Set type: gene perturbation
Association: gene-gene associations by differential expression of gene A following perturbation of gene B
Measurement: gene expression by L1000 assay

Increased expression (249):
AQP3, MAP7, GAPDH, CEACAM6, DCLK1, NFIB, MCOLN1, ADARB1, CXCL9, TGM2, AKR1C2, TACSTD2, ADGRG6, LAMA5, DAPK1, CLDN1, GNAS, TCTA, ANXA3, MYO5C, SYNGR3, HSPB8, KRT7, CROCCP2, YBX3,
RAPGEF5, SFTPA2, SLIT2, PKD1P1, NXN, ODC1, KRT17, CYTH1, GALNT14, AGR2, RPN2, OXA1L, ADGRF5, LIMCH1, PAN2, APOD, NPIPA1, ATP8A1, ST3GAL5, GNA11, AOPEP, IRAK1, CCN3, SEMA4C, SPEN,
TJP2, RNF167, APOLD1, BASP1, ALDH3A1, ATF7IP, SETBP1, STXBP2, UBR4, GPX3, MAGEA3, TCIM, COCH, NEAT1, PMP22, AKR1C1, RBPMS, RRS1, CYP4B1, ZNF512B, RERE, CYP24A1, KANK1, HMGN3, ADAMTS1,
NDNF, NOTCH2NLA, SMC1A, UCKL1, MTUS1, CSGALNACT1, NBPF10, HNRNPM, CXCL5, FN1, RBM26, SFTPB, EIF3B, ABCC3, SLC25A6, CUX1, PRKCZ, COL4A5, AKR1B10, BCLAF1, UBE2G2, COG7, PPL, UNC13B, PNN,
TIMM17B, SETD5, PNISR, TNFAIP2, PLXNA1, AKR1B1, VWF, NAA16, ALDH3A2, GRWD1, KYNU, PILRB, FLNA, RGS5, LGR5, PLPP1, KDM6A, IGHMBP2, FGF13, FUS, CXADR, FCN3, NPIPB3, KAZN, ABCC1,
SEPTIN9, EPCAM, SVIL, ARID1A, AKAP8L, PRPF8, SCGB1A1, LRP5, DVL1, SIK1, PTGER4, SNRNP70, KIF14, FAM13A, NBEA, NAA15, KRT6A, RRBP1, RMND5A, MAGEA12, REV3L, MET, KRT16, MAGEB2, CXCL1,
CHTOP, DST, MAP3K4, NOP2, TTC28, CCL19, POLR3E, RRAGA, COL4A6, LPCAT1, GZMA, OTUD3, ESF1, CCNL2, DGKD, MICAL1, CRISPLD2, PROS1, DEGS1, SRRT, ATP6AP1, ALDH1A1, INPP5A, NCOR2, NR2F2,
MYH11, FOSB, SF3B2, ASB9, MAGED1, RELN, BCAP31, GUCY1A1, DYNLL1, PDE4D, TPSAB1, KIDINS220, FASN, KLK2, KLF4, ANKRD17, SLC22A1, KANK2, ACACA, DKFZP586I1420, MICALL1, TACC2, DPT, HNRNPDL, PTPRM,
TENT5A, SFTPC, KCNK3, PLCB4, DUS1L, GOLGA8A, ZDHHC11, PROCR, KDR, MPRIP, SMARCC2, PDE10A, CALML5, SLC19A1, PPM1H, ADGRE5, ZNF638, C7, LARP4, SPOCK1, SRRM2, SNRNP200, FAM193A, L1CAM, VCP,
PUF60, CACNA1D, TARDBP, BCHE, SLCO1B3, TBC1D8, DYNC1H1, SNHG14, SLC23A2, MID1, CRTC3, CS, NXF1, STX16, G6PD, RBL2, CDIPT, MSMB, GTF3C2, NKG7, MPHOSPH9, ELOVL4, CTSC, AOC3

Decreased expression (250):
MT1E, CDC20, CDCA4, MT1X, PITX3, MT1H, MT1HL1, CA12, SCGB2A1, EVI2A, F3, CHI3L1, MT1F, PPBP, DOK5, MT1G, IGFBP5, CA2, NT5E, PEG3, PADI2, MDK, CD52, LXN, ZDHHC6,
ARMCX2, SAMSN1, AOC1, GSTO1, FST, METRN, GPX1, RGS4, CTSZ, ESR1, PHLDA1, CRABP2, MME, MT2A, C1orf54, LGALS4, CXCL12, ANPEP, HNMT, CXCL8, PF4, GSTM3, LGALS3, CEACAM7, BEX1,
SCGB1D2, HTRA1, PID1, SFRP4, PDCD4, LY96, RGS10, SLC26A3, CAPZA2, CCNA1, TRIM22, HSD11B2, GLIPR1, TNNT1, PCOLCE, TXNIP, FXYD3, ACOX2, LST1, ADM, LEFTY1, PDCD10, PRKAR2B, TMEM14B, DNAJB9,
CEMIP, THBS1, DIRAS3, KRT23, NDUFB5, ASS1, SPINK1, EIF5A, CFI, BLNK, CLCA1, SCGB2A2, ID4, PLAAT4, PLAUR, MEN1, GALNT10, SSBP2, FEZ1, ANKS1B, SPON1, TCL1A, TSPAN5, CCK, FTH1,
PHYH, SERPINE2, LPXN, MT3, ANXA1, CAMK2N1, ASCL1, CRABP1, THBS2, GBE1, PYCARD, SST, AK4, CDK14, BAMBI, H2AC6, RBM34, TIMM22, PCK1, CEP15, AK5, OLFML3, IGFBP2, OPTN, CAPG,
HIGD1A, SFRP1, WBP1L, MMP9, SATB2, GRAMD2B, GPA33, COL5A2, SIRT3, ATP6V1D, ARL4C, LTF, CLDN8, PMP2, SLC2A10, FGF1, LTB, MAFF, KRT19, ZFP36L1, TRIM8, VCAN, RSL24D1, EPS8L3, ITM2C,
MUC2, ALB, SERPINB1, VWA5A, SPINK4, SNAI2, RECK, MXI1, CLC, MS4A12, BEX4, ARL3, SERPINA5, KRT20, ISG20, TMEM158, VTCN1, CYBA, TPST2, MCUR1, GBP2, PITPNC1, RTN2, HOXB6, SLC2A5,
LRRC17, PIK3IP1, APOBEC3G, CNTN1, CEL, STX8, CLDND1, ZG16, TWF1, DDX11, TGIF1, RAB13, EAPP, PFKFB3, ACOT13, RAP2A, DAXX, THEMIS2, CYP17A1, APOC2, DNALI1, TRPS1, SCRG1, CD59, PDGFRA,
SRPX2, RUBCNL, NAT1, SLC30A1, P2RX5, GJA1, ARMCX1, IFI16, KCNN1, TXNDC9, DDAH2, HMGCR, CNN3, IFITM1, TIMM9, GFAP, STON1, BANK1, CLCA4, GPR137B, TM4SF4, PSMB3, ADAM19, CKS2, CD177,
CTSD, UROD, ZNF277, PLP1, PLSCR4, LCP1, CYTIP, KLF10, RIOK3, SKIC8, ARID4A, EGR3, MFAP3L, MAT2B, LYRM4, COMMD8, RASGRP1, MRPS18A, JCHAIN, SERPINA3, DLK1, ETFA, TFF1, SFXN1, EHHADH

Set: NHEJ1
nonhomologous end-joining factor 1. Double-strand breaks in DNA result from genotoxic stresses and are among the most damaging of DNA lesions. This gene encodes a DNA repair factor essential for the nonhomologous end-joining pathway, which preferentially mediates repair of double-stranded breaks. Mutations in this gene cause different kinds of severe combined immunodeficiency disorders. [provided by RefSeq, Jul 2008] (NCBI Entrez Gene Database, 79840)
Link: https://ncbi.nlm.nih.gov/gene/79840
